Organism: Homo sapiens
Source: CM4AI KOLF21J CRISPRi Gene Perturbation Atlas, Harmonizome

Up-regulated genes (298):
ABRAXAS2, ACOD1, ACOT12, ACRBP, ACSM1, ADRA2C, AGAP2, AGFG1, AGRN, AGT, AKNA, AMHR2, ANGPTL3, ARHGAP26, ARL14EPL, ARMH2, ASB17, ASB4, ASB5, ATP2B2, ATP6V1D, BABAM2, BCL2A1, BEST3, BLVRB,
C10orf67, C1QTNF1, C6orf163, C7orf57, CACNA1S, CACNG1, CACNG3, CAMK2B, CBLN2, CCER2, CCNB3, CCR6, CCT6B, CD109, CD37, CD3D, CDK5R2, CELA3A, CEP55, CHAT, CHCHD5, CHM, CHRNA10, CIAO2A, CIMIP2C,
CLCNKA, CLDN14, CLDN2, CLEC2A, CLEC4G, CMTM2, CNN2, COL19A1, COMMD10, COXFA4L3, CPHXL2, CREM, CTAG2, CWC27, CXorf58, CYP2C18, CYTH3, DAO, DCBLD1, DDX43, DEFB108B, DHRS9, DIPK2B, DLX2, DNAJB1,
DNASE2B, DOK7, DPPA2, DRC7, DUSP10, DYNLL1, DYNLRB2, EBF3, EDDM3A, ENTHD1, EPCIP, EPHB2, ERI1, EVPLL, F7, FAM228A, FER1L6, FGF10, FLVCR2, FNDC8, FOS, FOXD1, FOXE1, FOXG1, FZD1,
GAK, GALP, GANC, GAS2, GATA6, GIT1, GLIPR1L2, GML, GOLGA6B, GOLGA6D, GOLGA6L4, GPR151, GPR161, GPR35, GRXCR2, H2BK1, HAS1, HBG2, HES4, HEY1, HK3, HLA-DQB1, HSBP1, IL2RA, IL5,
INO80C, IRF8, IRGM, KCNE4, KCNK1, KCNK13, KCNK3, KLK3, KLK7, KLRF1, KNG1, KRT76, KRTAP5-9, L1TD1, LBX2, LILRB3, LMF2, LMX1A, LOC107986837, LOC128125816, LRRC1, LRRIQ3, LRRN4, LTB, LY6L,
LYNX1, MAGEA2, MAGEB17, MAMDC4, MAML1, MAP1LC3C, MAZ, MEI4, MELK, MGAT4D, MLANA, MNX1, MOBP, MOV10L1, MRLN, MYADML2, MYOM2, NCBP1, NGFR, NIPAL4, NT5DC4, NUBPL, NXPE1, ONECUT1, OR10A4,
OR4D9, OR52E5, OR52N1, OR56A5, OR8A1, OSBP2, OSER1, OTOF, P2RX3, PABPC1L2B, PATJ, PAX3, PCDHA8, PCDHB1, PCDHB6, PDE6C, PGPEP1, PIGQ, PITX3, PKP3, PLA2G3, PPP3CB, PRDM1, PREB, PRELP,
PRIMPOL, PROX1, PRSS55, PRSS57, PSMD13, PTGER2, PTGS2, PTK6, PTPN7, PYCR3, RBP7, RETSAT, RHBDD1, RIIAD1, RIOK3, RNF112, ROPN1B, RPL11, RSAD2, RTN3, RUNX3, SCEL, SCFD1, SDSL, SERPINA11,
SERPINB3, SETDB1, SFRP4, SGCG, SHISA3, SHOX2, SLAMF1, SLC25A34, SLC26A4, SLC28A3, SLC30A4, SLC4A10, SLC4A7, SLC6A1, SLC6A17, SLC6A8, SLC7A4, SLC7A9, SLC9A3, SNRPC, SORCS1, SPACA5, SPATA9, SPEF1, SPI1,
SPNS3, SSBP4, STING1, SYNPO2, TAF7L, TBC1D23, TCAP, TEX55, TFCP2, TG, THTPA, TIMM10B, TKTL1, TLE6, TMEM184A, TMEM191B, TMEM255A, TMEM52B, TMPRSS11A, TMPRSS13, TMPRSS7, TOPBP1, TRDMT1, TTC16, TTC39B,
TUBA3E, TUBB8B, UBAP2L, UBE2L5, UCP1, UNC93A, UPK3B, UTP15, UTS2, VAPB, VTN, VWA7, XPNPEP2, ZFAND5, ZG16B, ZNF212, ZNF407, ZNF562, ZNF582, ZPLD1, ZSCAN21, ZSCAN31, ZSCAN5B

Silenced gene: H4C2
